# Genes Changed In Dorsal Root Ganglia Of Dox Treated FRDAkd Vs WT Mice At 16 Wk GSE98790

Organism: Homo sapiens
Source: Enrichr library HDSigDB Human 2021
Set type: gene signatures collected for Huntington's disease research
Resource: https://www.hdinhd.org/

Genes (23):
ANKRD12, CNTFR, CSRP2, EMID1, EPAS1, GPNMB, IFI44, LSAMP, LTO1, MMP12, MMP2, MS4A7, NCAM2, OASL2P, PFKL, PRKCI, PRKCZ, PTTG1IP, RAB31, RAB38, SORBS1, TUBB6, TUG1

Study: GSE98790
